CPC013 MCF7 6H-BRD-K18163752-10.0
Homo sapiens, Enrichr library LINCS L1000 Chem Pert

Set type: genes differentially expressed after treatment with a drug or compound
Resource: https://clue.io/

Up-regulated or higher (45):
AASS, ACO2, ADCY2, ADH5, ADRA2A, ARFRP1, ASRGL1, BCKDK, BNC2, C11orf71, C2CD5, CACNG4, CACNG5, CCDC59, CCL25, CDH3, CDHR1, CEP104, CEP76, COPZ2, CYP26B1, DDX18, DNAJC9, DYSF, ELAC2,
ERLIN1, FERRY3, GRID2, HSD17B11, INVS, MAIP1, MBNL2, NOC2L, PAX4, PLCE1, PRCP, PROS1, PTK2B, RNF34, RPAP1, SLC27A3, SMNDC1, SNCA, TBC1D1, TRIM13

Down-regulated or lower (51):
- SNTB2 (syntrophin beta 2)
- MTCL1 (microtubule crosslinking factor 1)
- ADCY9 (adenylate cyclase 9)
- CCHCR1 (coiled-coil alpha-helical rod protein 1)
- BIN3-IT1 (BIN3 intronic transcript 1)
- RPL18 (ribosomal protein L18)
- ASGR1 (asialoglycoprotein receptor 1)
- CLINT1 (clathrin interactor 1)
- PLEKHH3 (pleckstrin homology, MyTH4 and FERM domain containing H3)
- CACNG2 (calcium voltage-gated channel auxiliary subunit gamma 2)
- SEC61A2 (SEC61 translocon subunit alpha 2)
- BCKDHB (branched chain keto acid dehydrogenase E1 subunit beta)
- CNOT4 (CCR4-NOT transcription complex subunit 4)
- PPID (peptidylprolyl isomerase D)
- PGRMC1 (progesterone receptor membrane component 1)
- ANO10 (anoctamin 10)
- KCNJ16 (potassium inwardly rectifying channel subfamily J member 16)
- GNPAT (glyceronephosphate O-acyltransferase)
- AMD1 (adenosylmethionine decarboxylase 1)
- GULP1 (GULP PTB domain containing engulfment adaptor 1)
- LDAH (lipid droplet associated hydrolase)
- SLC3A2 (solute carrier family 3 member 2)
- ATP2B2 (ATPase plasma membrane Ca2+ transporting 2)
- EED (embryonic ectoderm development)
- ACAT1 (acetyl-CoA acetyltransferase 1)
- ZSCAN18 (zinc finger and SCAN domain containing 18)
- NR3C1 (nuclear receptor subfamily 3 group C member 1)
- ALDOA (aldolase, fructose-bisphosphate A)
- ALDH9A1 (aldehyde dehydrogenase 9 family member A1)
- AGPAT1 (1-acylglycerol-3-phosphate O-acyltransferase 1)
- ZSCAN2 (zinc finger and SCAN domain containing 2)
- CTSE (cathepsin E)
- HOXD10 (homeobox D10)
- BCL2 (BCL2 apoptosis regulator)
- KAZALD1 (Kazal type serine peptidase inhibitor domain 1)
- CBX8 (chromobox 8)
- TUBB6 (tubulin beta 6 class V)
- WDR83OS (WD repeat domain 83 opposite strand)
- CLEC1B (C-type lectin domain family 1 member B)
- CDC42 (cell division cycle 42)
- ALDH7A1 (aldehyde dehydrogenase 7 family member A1)
- CDC45 (cell division cycle 45)
- CD164 (CD164 molecule)
- ALPL (alkaline phosphatase, biomineralization associated)
- HTR5A (5-hydroxytryptamine receptor 5A)
- ZNF821 (zinc finger protein 821)
- CTSD (cathepsin D)
- NALF2 (NALCN channel auxiliary factor 2)
- ZNF83 (zinc finger protein 83)
- GCLC (glutamate-cysteine ligase catalytic subunit)
- DDB2 (damage specific DNA binding protein 2)
